Organism: Homo sapiens
Source: Enrichr library LINCS L1000 Chem Pert
Set type: genes differentially expressed after treatment with a drug or compound
Resource: https://clue.io/

Up-regulated or higher (17):
GNB5 ANK2 MOG CDK2 GJD2 EFCAB11 P2RY13 CREBBP CREBZF ASPN ANKRA2 CHRDL1 C6orf47 NOTCH1 CORO1A MSH6 FEZ2

Down-regulated or lower (8):
- CDKN2A (cyclin dependent kinase inhibitor 2A)
- ANKRD36BP2 (ankyrin repeat domain 36B pseudogene 2)
- ZNF862 (zinc finger protein 862)
- SESN1 (sestrin 1)
- HYOU1 (hypoxia up-regulated 1)
- CA5BP1 (carbonic anhydrase 5B pseudogene 1)
- CADM4 (cell adhesion molecule 4)
- GNAT1 (G protein subunit alpha transducin 1)

Gene list: CPC008 VCAP 24H-BRD-K45399554-10.0
